Organism: Homo sapiens
Source: Enrichr library LINCS L1000 Chem Pert
Set type: genes differentially expressed after treatment with a drug or compound
Resource: https://clue.io/

Up-regulated or higher (64):
- AKAP8L (A-kinase anchoring protein 8 like)
- ARHGAP28 (Rho GTPase activating protein 28)
- CCDC59 (coiled-coil domain containing 59)
- FBXL12 (F-box and leucine rich repeat protein 12)
- CBLL1 (Cbl proto-oncogene like 1)
- IGHM (immunoglobulin heavy constant mu)
- CYLD (CYLD lysine 63 deubiquitinase)
- HEMK1 (HemK methyltransferase 1, mitochondrial release factors N(5)-glutamine)
- SH3BP5 (SH3 domain binding protein 5)
- ERAP1 (endoplasmic reticulum aminopeptidase 1)
- IL16 (interleukin 16)
- PRCP (prolylcarboxypeptidase)
- UBQLN2 (ubiquilin 2)
- HSP90B1 (heat shock protein 90 beta family member 1)
- GAS2 (growth arrest specific 2)
- TJAP1 (tight junction associated protein 1)
- FOXC2 (forkhead box C2)
- RFX1 (regulatory factor X1)
- POLG2 (DNA polymerase gamma 2, accessory subunit)
- DICER1 (dicer 1, ribonuclease III)
- BAIAP2 (BAR/IMD domain containing adaptor protein 2)
- DTL (denticleless E3 ubiquitin protein ligase adapter)
- NREP (neuronal regeneration related protein)
- FN1 (fibronectin 1)
- VAPB (VAMP associated protein B and C)
- ADCYAP1 (adenylate cyclase activating polypeptide 1)
- C11orf71 (chromosome 11 open reading frame 71)
- CCL25 (C-C motif chemokine ligand 25)
- DPM2 (dolichyl-phosphate mannosyltransferase subunit 2, regulatory)
- SORBS3 (sorbin and SH3 domain containing 3)
- HOMER2 (homer scaffold protein 2)
- GPR22 (G protein-coupled receptor 22)
- ZNF586 (zinc finger protein 586)
- DECR2 (2,4-dienoyl-CoA reductase 2)
- RITA1 (RBPJ interacting and tubulin associated 1)
- PKP3 (plakophilin 3)
- DPYSL3 (dihydropyrimidinase like 3)
- C5 (complement C5)
- REG1CP (regenerating family member 1 gamma, pseudogene)
- FAM149B1 (family with sequence similarity 149 member B1)
- LOXL1 (lysyl oxidase like 1)
- ADGRB2 (adhesion G protein-coupled receptor B2)
- APEH (acylaminoacyl-peptide hydrolase)
- PHGDH (phosphoglycerate dehydrogenase)
- EDA (ectodysplasin A)
- ARHGAP33 (Rho GTPase activating protein 33)
- ANKRD36BP2 (ankyrin repeat domain 36B pseudogene 2)
- EPS15 (epidermal growth factor receptor pathway substrate 15)
- HTR5A (5-hydroxytryptamine receptor 5A)
- AMDHD2 (amidohydrolase domain containing 2)
- JPT2 (Jupiter microtubule associated homolog 2)
- UTP14A (UTP14A small subunit processome component)
- CFH (complement factor H)
- FABP5 (fatty acid binding protein 5)
- HBB (hemoglobin subunit beta)
- ADH5 (alcohol dehydrogenase 5 (class III), chi polypeptide)
- ACO2 (aconitase 2)
- HNF4G (hepatocyte nuclear factor 4 gamma)
- MNAT1 (MNAT1 component of CDK activating kinase)
- MYO1F (myosin IF)
- PTK2B (protein tyrosine kinase 2 beta)
- TMEM97 (transmembrane protein 97)
- AKAP9 (A-kinase anchoring protein 9)
- BEX4 (brain expressed X-linked 4)

Down-regulated or lower (37):
DENND1A, SESN1, CDK16, HNRNPL, CIB2, HMBS, GGA2, LSR, ASAP3, CASP1, RARB, RFX5, BZW1, GAR1, RAB3GAP2, DCP1A, CAPZA1, ABCA6, CR2, GFAP, COX10, COG7, CCL5, CD8B, GATA3,
BDH2, KLHL27, CCDC40, EBP, AP3S2, CTTN, CCDC33, H2BC8, ABCG1, DEPDC5, DHRS2, DNAJB1

Gene list: CPC004 HEPG2 6H-brazilin-10.0
